BRD-K21672174_Ro 28-1675 ?_SW620_6.0_h_160.0_um
Homo sapiens, Harmonizome dataset LINCS L1000 CMAP Signatures of Differentially Expressed Genes for Small Molecules

Set type: small molecule perturbation
Association: gene-small molecule associations by differential expression of gene following small molecule perturbation
Measurement: gene expression by L1000 assay

Increased expression (112):
IGFBP3 HSPA6 GOT1 ATF3 VEGFA DDIT4 ITGA6 ARHGEF2 PXDN S100A2 GDF15 TRIB3 SERPINB5 NIBAN1 IGF1R ITGA3 WARS1 LAMC2 IFRD1 SARS1 SERPINE1 SHMT2 DUSP5 LGALS4 BTG1
CD55 HMOX1 HERPUD1 CHAC1 TPBG MICAL2 LARP6 SDC4 MME GADD45A EIF5 EVI2A FLNB DUSP1 PTX3 LAMA3 COL1A2 GARS1 SEL1L3 SFN GTPBP2 FCGBP PHLDA1 CEBPB KRT15
UPP1 MAP1LC3B YARS1 AARS1 VPS28 SDC1 ANXA1 STC2 TGIF1 MCL1 NUPR1 FTH1 TNNT1 DDIT3 PHGDH MAFF ETV5 RND3 ASNS MLPH KLF6 IER3 STEAP1 CTSK ASAP2
CDKN1A PHLDA2 MT1F MAP1B CLGN NT5E TSPAN1 INHBE CYP1B1 POLD4 CEACAM6 INPP1 CHN1 PSAT1 LCN2 NMRK1 1060P11.3 FHL2 TGFA TUFT1 XPOT AKR1B10 SAT1 FOSL1 SLC7A11
MYOF SQSTM1 LAMB3 LOXL2 SH3YL1 PLAU EPAS1 S100P NFIL3 CARS1 CRABP2 PCK2

Decreased expression (68):
ATP1B1, AURKA, B3GNT1, BIRC5, BST2, CCNA2, CCNF, CDC20, CDC25A, CDC42, CDCA4, CHERP, CHPT1, CKB, CTSZ, CXCL10, CXCL13, CXCL9, DLGAP5, EPHB2, FABP5, FEN1, GAS2L1, GNAS, GPC3,
GRB14, GRWD1, GTSE1, H2AX, HES1, HOXC6, ID2, ID3, ITM2A, KIF20A, LEF1, LMNB1, MRPL57, MTDH, NME4, NR2F2, NT5DC2, NUSAP1, OLFM1, PDZK1, PLAGL2, POP4, PRC1, PRDX2, PROM1,
PTDSS1, PUDP, REEP1, SAC3D1, SACS, SC5D, SKP2, SLC7A6, SOX4, SUV39H1, TACC3, TBX2, THAP11, TNS1, TOP2A, TRBC1, UQCRFS1, ZC3HAV1
